Gene set: CPC012 PC3 24H-BRD-K61529775-10.0
Species: Homo sapiens
Database: Enrichr library LINCS L1000 Chem Pert
Set type: genes differentially expressed after treatment with a drug or compound
Resource: https://clue.io/

Up-regulated or higher (22):
AAK1, BNIP3, EIF4B, EPS8, FOXM1, ID4, ITGB3, MOG, NPBWR2, NR2F6, PKLR, PLXNA1, PMPCA, PNLIPRP2, PPP1R14B, PRX, RFPL2, RFX1, RPL18, SIKE1, SLC27A3, SLC29A1

Down-regulated or lower (8):
- CPOX (coproporphyrinogen oxidase)
- CCDC92 (coiled-coil domain containing 92)
- ANGPT2 (angiopoietin 2)
- CPNE6 (copine 6)
- GEMIN4 (gem nuclear organelle associated protein 4)
- TARBP1 (tRNA guanosine 2 -O-methyltransferase TARBP1)
- CYP2A7 (cytochrome P450 family 2 subfamily A member 7)
- RAI14 (retinoic acid induced 14)
